# Temuterkib_CHP-212

Organism: Homo sapiens
Source: Harmonizome dataset Tahoe Therapeutics Tahoe 100M Perturbation Atlas
Set type: drug perturbation
Association: gene-drug perturbation associations by differential expression of gene following drug perturbation
Measurement: gene expression by RNA-seq

Temuterkib perturbation in CHP-212 cell line (Tahoe Therapeutics)

Increased expression (100):
TLE4, RIGI, FMN1, DST, TRIO, THSD4, ATXN1, LRFN5, SMYD3, PDE3A, VCL, STAT1, PLPP1, DNM3, LPP, PDZRN3, TRIB2, EXOC4, TRIP12, GLCCI1, SEPTIN9, CEMIP2, PTPRK, IGF1R, MAP3K1,
RNF213, FAM107B, DDX5, HIVEP2, IMMP2L, MYH9, AMOTL1, LDHA, CDH10, VGF, NALF1, NFAT5, SP100, EEF1A1, GAB2, APP, BTBD9, BABAM2, BAZ2B, SLIT2, GNG2, LRBA, KLF7, SMAD3, MEIS2,
HSPA8, STAT3, TANC1, YWHAZ, SDK1, ADAR, IL6ST, HNRNPA2B1, HELZ, KLHL13, COL4A2, ITPR2, KDM4C, RET, ANTXR1, TPM1, PDE10A, RABGAP1L, RUNX1T1, DOCK5, ADGRG6, ZNF521, NFKB1, UBE2D3, NPAS3,
GRK5, HUWE1, FBXL7, ITGAV, CTNNA1, FBXL20, GPC6, WDPCP, DYNC1H1, PCCA, ADNP, PLOD2, MX2, PARP14, COG5, LAMB1, ZEB1, PELI2, BOD1L1, TENM4, SOS1, MSI2, ADAMTS9, CANX, AFF3

Decreased expression (100):
DDX1 IGF2 PTMA VIM RPL19 RPS6 B2M HSP90B1 CADM2 GAPDH RPS12 RPL35A HSP90AA1 DNAH14 CEMIP ENAH RBMS3 LUC7L3 REV3L TIMP2 CRH NAP1L1 RPS24 PLAT EGR1
ASH1L GPC5 RHOBTB3 BMPR2 ACTG1 IFI16 DPH6 RPL23 NUCKS1 RPLP0 RPL36 RPL34 VEGFA CUX1 EIF3A SMARCC1 ZFP36L1 TOMM20 GULP1 IER3 FTL CSDE1 RPS23 RSL1D1 LSAMP
MBTD1 KCNQ5 ROBO2 SEPTIN7 ANKRD17 RAB7A RO60 SETD5 POFUT4 MPHOSPH8 FAM162A BCAT1 S100A9 PLCB4 NDRG1 EXT1 ARF1 PABPC1 N4BP2L2 LGALS3BP SOX4 LMNA ATP2B4 FLT1 HNRNPD
RPL18 RPL12 UBR5 SLITRK6 CDC27 ESF1 ADARB1 RPL32 TMSB10 PDIA3 SCFD1 HSPD1 RABGAP1 HILPDA COL3A1 KCNT2 NIPBL RPS11 SPARC CPED1 DTNA NSA2 RPL37A EIF1 USP8
